ERG KD HUMAN GSE14801 CREEDSID GENE 2614 UP
Homo sapiens, ChEA3 benchmark signatures

Content: genes that go up after a single transcription factor is knocked out, knocked down or overexpressed (GEO study)

Genes (331):
ABCG2, ABLIM1, ABRACL, ACTB, ADGRF5, ADGRL4, ADM, ADSL, AK3, ALDH1A1, ANGPT2, ANP32A, ANP32B, ANXA2P2, APEX1, ARHGAP18, ARHGAP29, ARL5A, ARL6IP1, ARL6IP5, ARMCX2, ARMCX3, ARPC3, ASH2L, ATP5PD,
ATP6V1G1, BANF1, BAX, BCAT1, BEX3, BLCAP, BMP2, BMP4, BMX, BTF3, BTG1, BZW2, CARD16, CAV1, CAV2, CAVIN2, CBX1, CCL14, CCL2, CCT2, CCT4, CCT6A, CCZ1, CD93, CDC50A,
CDCA7L, CDH5, CFAP20, CHMP5, CLDN5, CLEC14A, CNN3, CNOT8, COL4A1, COL4A2, COMMD3, COX6C, COX7A2L, CRYZ, CS, CWC15, DAB2, DDX1, DDX39B, DDX47, DHX15, DNAJA1, DNAJB4, DUSP6, DYNC1I2,
DYNLT1, EBPL, ECHS1, EDF1, EDN1, EEF2, EFNA1, EFNB2, EIF2A, EIF2B2, EIF2S2, EIF3D, EIF3E, EIF3G, EIF4A2, EIF4B, EIF4H, ELK3, EMC4, ENC1, ENY2, EPAS1, ERG, ERH, EXOC6,
F11R, F2RL1, FABP4, FABP5, FAM107B, FAM124B, FAM43A, FDPS, FNBP1L, FRG1, FRMD6, GABARAPL2, GALNT1, GARRE1, GCSHP5, GDI2, GIMAP4, GIMAP6, GNG11, GPC5, GPX1, GPX4, GSTO1, GSTP1, H3P6,
HACD3, HAUS1, HEBP2, HHIP, HMGB1, HMGB2, HMGN1, HNRNPA0, HOXA9, HOXB7, HSBP1, HSP90AB1, HSP90B1, HSPB1, HYAL2, ICAM2, IER3, ILF2, IPO11, IPO7, ISCU, JPT1, KCTD12, KDR, KIF5B,
KIT, KLF6, KLHL13, KLRG1, KRT18, LAMTOR5, LAP3, LAPTM4A, LAPTM4B, LIMS1, LINC01013, LPAR6, LRRC70, LSM7, LTA4H, LXN, MAGED2, MAPK1IP1L, MARCKS, MARCKSL1, METTL25, MIR1244-3, MIR4435-2HG, MMP1, MMP10,
MORF4L1, MRPL15, MRPL22, MRPL32, MRPL53, MRPS21, MT2A, MTUS1, NAP1L1, NAXE, NDUFA1, NDUFA13, NDUFA8, NDUFS2, NDUFS5, NDUFS6, NONO, NPM1, NRAS, NREP, NSA2, NTN4, NUAK1, NUCLEOLIN, NUDT4,
NXN, OCIAD2, OSBPL9, OSTC, OXA1L, PALM2AKAP2, PAPSS1, PCAT19, PDE4B, PDLIM1, PECAM1, PET100, PFDN1, PHACTR2, PHF10, PHPT1, PIM3, PKIA, PKIG, PLK2, PNP, PNRC2, POLR2G, PON2, PPA1,
PRDX5, PRKCH, PRNP, PRR13, PRRG1, PRXL2A, PSAP, PSMB4, PSMB7, PSMC3, PSMD10, PTGES3, PTMA, PTMAP5, PTRH2, PTRHD1, QARS, RAB11A, RAI14, RALA, RALB, RASA1, RASSF3, RGS3, RHOB,
RHOC, RHOJ, RND3, ROBO4, RPL14, RPL35A, RPL36A, RPL36AL, RPS4Y1, S100A10, SAT1, SCHIP1, SCP2, SDCBP, SEC23A, SEC61G, SELENOW, SEM1, SET, SETP4, SH3BP5, SLC25A6, SLC35A5, SLIRP, SMAD1,
SMIM26, SNRPB2, SNRPC, SNRPD3, SNRPE, SNRPF, SNURF, SNX3, SOX4, SOX7, SPAG7, SRP14, SRP9, STAT1, STEAP1, STOML2, STX12, SUB1, TAF7, TAGLN2, TALDO1, TAX1BP3, TBCA, TCEAL9, TCF4,
THOC1, TM2D2, TM4SF1, TM4SF18, TNFRSF21, TNPO1, TOMM20, TOMM7, TRIAP1, TRIM16, TRIM22, TSPAN13, TSPAN6, TSPO, TUBA1A, TUBB, UBE2E1, UBL5, UFC1, UQCRQ, UXT, VAMP3, VDAC2, VPS28, VWF,
WARS1, WSB1, YPEL5, ZFAND5, ZFAS1, ZNF22
